CPC006 NCIH2073 6H-BRD-K35716340-12.0
Homo sapiens, Enrichr library LINCS L1000 Chem Pert

Set type: genes differentially expressed after treatment with a drug or compound
Resource: https://clue.io/

Up-regulated or higher (126):
ABCC2 ACKR4 ACSBG1 ADCY2 ADRB3 AKAP8 ALG6 AMACR ANK2 ANKRD17 AP2S1 APRT ARFRP1 ARHGAP26 ARHGAP4 ARL2BP ARL6IP1 ASAP3 ATP2B3 ATP6V1E1 B4GALT4 BBX BID BLOC1S1 BMP3
CALU CAPN5 CBFA2T2 CCDC25 CD3G CD4 CD69 CDC14B CDKN1B CEACAM5 CFP CLDN7 CNOT4 COCH CPNE3 CREBBP CSHL1 CUL3 CYFIP1 CYSLTR2 DDB2 DDX19A DECR1 DERA DNAH3
DR1 DTNA DYRK1B EDEM1 ERBB3 ESR1 FAM53B FMO2 FMR1 FN1 FOXG1 FRMPD4 FUT9 FZD2 GABRA2 GABRP GAR1 GCG GGCX GHRHR GLRX GNAI3 GPATCH8 GRIP2 HAVCR1
HCG4B HESX1 HNRNPL HOXB9 HSPG2 HTR3A ICMT IKZF1 IL18BP IMPDH1 INPP4B ISL1 KIF20A KLF3-AS1 KLHDC8A L1CAM LGALS4 MAGEB2 MARCKS MVP MYLK NEDD4L NOX4 NOX5 NPR2
NPY4R NR3C1 NRF1 NRP1 NRSN2 PARD3 PGM5 PKIG PMP22 PPP1R14B PPP4C RAB27A RAB3GAP2 RARB RETREG2 REX1BD RINT1 SNRPD3 SPR TAOK2 TBC1D16 TMED10 VCAM1 WNT7A WSB2
XK

Down-regulated or lower (78):
- PPIE (peptidylprolyl isomerase E)
- ERGIC3 (ERGIC and golgi 3)
- COPS7B (COP9 signalosome subunit 7B)
- CRX (cone-rod homeobox)
- CAPN10 (calpain 10)
- GRIA4 (glutamate ionotropic receptor AMPA type subunit 4)
- GOLT1B (golgi transport 1B)
- ZSCAN5A (zinc finger and SCAN domain containing 5A)
- DUT (deoxyuridine triphosphatase)
- AIMP2 (aminoacyl tRNA synthetase complex interacting multifunctional protein 2)
- SHC1 (SHC adaptor protein 1)
- CHAC1 (ChaC glutathione specific gamma-glutamylcyclotransferase 1)
- CHEK1 (checkpoint kinase 1)
- ZSCAN18 (zinc finger and SCAN domain containing 18)
- DDR1 (discoidin domain receptor tyrosine kinase 1)
- CEP68 (centrosomal protein 68)
- CYP2C9 (cytochrome P450 family 2 subfamily C member 9)
- GABRR2 (gamma-aminobutyric acid type A receptor subunit rho2)
- MYCBP2 (MYC binding protein 2)
- ATRAID (all-trans retinoic acid induced differentiation factor)
- C3 (complement C3)
- CLU (clusterin)
- TJP1 (tight junction protein 1)
- CRCT1 (cysteine rich C-terminal 1)
- CREBL2 (cAMP responsive element binding protein like 2)
- DDX43 (DEAD-box helicase 43)
- KYAT3 (kynurenine aminotransferase 3)
- GRIN1 (glutamate ionotropic receptor NMDA type subunit 1)
- TXNRD1 (thioredoxin reductase 1)
- STMN1 (stathmin 1)
- CRYGB (crystallin gamma B)
- CDHR1 (cadherin related family member 1)
- IKBKB (inhibitor of nuclear factor kappa B kinase subunit beta)
- KANSL1L (KAT8 regulatory NSL complex subunit 1 like)
- FSD1 (fibronectin type III and SPRY domain containing 1)
- RAI14 (retinoic acid induced 14)
- CFLAR (CASP8 and FADD like apoptosis regulator)
- C2orf68 (chromosome 2 open reading frame 68)
- CACYBP (calcyclin binding protein)
- JMJD7 (jumonji domain containing 7)
- ZSCAN2 (zinc finger and SCAN domain containing 2)
- CDKN2D (cyclin dependent kinase inhibitor 2D)
- HCN2 (hyperpolarization activated cyclic nucleotide gated potassium and sodium channel 2)
- MIA2 (MIA SH3 domain ER export factor 2)
- GMNN (geminin DNA replication inhibitor)
- AKT1 (AKT serine/threonine kinase 1)
- EYA2 (EYA transcriptional coactivator and phosphatase 2)
- ERBB2 (erb-b2 receptor tyrosine kinase 2)
- RASGRP2 (RAS guanyl releasing protein 2)
- ACSF2 (acyl-CoA synthetase family member 2)
- CXCR5 (C-X-C motif chemokine receptor 5)
- TBPL1 (TATA-box binding protein like 1)
- CDC25A (cell division cycle 25A)
- IL21R (interleukin 21 receptor)
- PRDX6 (peroxiredoxin 6)
- DCAF6 (DDB1 and CUL4 associated factor 6)
- KIT (KIT proto-oncogene, receptor tyrosine kinase)
- KLHL9 (kelch like family member 9)
- CAPN1 (calpain 1)
- ARTN (artemin)
- PCLAF (PCNA clamp associated factor)
- ABHD17A (abhydrolase domain containing 17A, depalmitoylase)
- CRK (CRK proto-oncogene, adaptor protein)
- HABP4 (hyaluronan binding protein 4)
- HTR5A (5-hydroxytryptamine receptor 5A)
- POP4 (POP4 ribonuclease P/MRP subunit)
- LHCGR (luteinizing hormone/choriogonadotropin receptor)
- DAPK3 (death associated protein kinase 3)
- ZSWIM1 (zinc finger SWIM-type containing 1)
- DUSP26 (dual specificity phosphatase 26)
- PUF60 (poly(U) binding splicing factor 60)
- TSKU (tsukushi, small leucine rich proteoglycan)
- EPOR (erythropoietin receptor)
- DAPK2 (death associated protein kinase 2)
- B3GAT1 (beta-1,3-glucuronyltransferase 1)
- ENSA (endosulfine alpha)
- CETN3 (centrin 3)
- C2CD2L (C2CD2 like)
